Organism: Homo sapiens
Source: Harmonizome dataset Carcinogenome Chemical Perturbation Carcinogenicity Signatures
Set type: small molecule perturbation
Association: gene-small molecule perturbation associations by differential expression of gene following small molecule perturbation
Measurement: gene expression by L1000 assay

Increased expression (31):
- TIAM1 (TIAM Rac1 associated GEF 1)
- CARMIL1 (capping protein regulator and myosin 1 linker 1)
- PPARG (peroxisome proliferator activated receptor gamma)
- MLLT11 (MLLT11 transcription factor 7 cofactor)
- KLHL21 (kelch like family member 21)
- CHMP6 (charged multivesicular body protein 6)
- CHN1 (chimerin 1)
- P4HTM (prolyl 4-hydroxylase, transmembrane)
- DYNLT3 (dynein light chain Tctex-type 3)
- MAMLD1 (mastermind like domain containing 1)
- SMARCD2 (SWI/SNF related BAF chromatin remodeling complex subunit D2)
- NOL3 (nucleolar protein 3)
- EPHA3 (EPH receptor A3)
- STIMATE (STIM activating enhancer)
- NUDT9 (nudix hydrolase 9)
- E2F2 (E2F transcription factor 2)
- RPL39L (ribosomal protein L39 like)
- LCN2 (lipocalin 2)
- CSK (C-terminal Src kinase)
- CLPX (caseinolytic mitochondrial matrix peptidase chaperone subunit X)
- CIAO3 (cytosolic iron-sulfur assembly component 3)
- DHX29 (DExH-box helicase 29)
- NMU (neuromedin U)
- VPS28 (VPS28 subunit of ESCRT-I)
- NOSIP (nitric oxide synthase interacting protein)
- CRK (CRK proto-oncogene, adaptor protein)
- PCNA (proliferating cell nuclear antigen)
- PLSCR3 (phospholipid scramblase 3)
- WDR11 (WD repeat domain 11)
- GLB1L (galactosidase beta 1 like)
- WIPI1 (WD repeat domain, phosphoinositide interacting 1)

Decreased expression (29):
- LDHD (lactate dehydrogenase D)
- ZNF586 (zinc finger protein 586)
- SLC7A5 (solute carrier family 7 member 5)
- IARS2 (isoleucyl-tRNA synthetase 2, mitochondrial)
- ADI1 (acireductone dioxygenase 1)
- NT5DC2 (5'-nucleotidase domain containing 2)
- VDAC1 (voltage dependent anion channel 1)
- COG2 (component of oligomeric golgi complex 2)
- ISOC1 (isochorismatase domain containing 1)
- CDC20 (cell division cycle 20)
- TSEN2 (tRNA splicing endonuclease subunit 2)
- RRP12 (ribosomal RNA processing 12 homolog)
- MAP4K4 (mitogen-activated protein kinase kinase kinase kinase 4)
- CCNB2 (cyclin B2)
- LSM5 (LSM5 homolog, U6 small nuclear RNA and mRNA degradation associated)
- MTA1 (metastasis associated 1)
- ZNF134 (zinc finger protein 134)
- GOLT1B (golgi transport 1B)
- FGFR4 (fibroblast growth factor receptor 4)
- GALNT10 (polypeptide N-acetylgalactosaminyltransferase 10)
- TOR1A (torsin family 1 member A)
- OPRK1 (opioid receptor kappa 1)
- ITGB1BP1 (integrin subunit beta 1 binding protein 1)
- SNX11 (sorting nexin 11)
- ZNF551 (zinc finger protein 551)
- PRPF4 (pre-mRNA splicing tri-snRNP complex factor PRPF4)
- CHEK1 (checkpoint kinase 1)
- CETN3 (centrin 3)
- RNF11 (ring finger protein 11)

Set: CRCGN012_HEPG2_24H:L11
tryptophan 2.5 um perturbation at 24 h in HEPG2 (Carcinogenome)
